# Captopril_LS 180

Organism: Homo sapiens
Source: Harmonizome dataset Tahoe Therapeutics Tahoe 100M Perturbation Atlas
Set type: drug perturbation
Association: gene-drug perturbation associations by differential expression of gene following drug perturbation
Measurement: gene expression by RNA-seq

Captopril perturbation in LS 180 cell line (Tahoe Therapeutics)

Increased expression (100):
- MUC6 (mucin 6, oligomeric mucus/gel-forming (gene/pseudogene))
- TXNIP (thioredoxin interacting protein)
- AREG (amphiregulin)
- EREG (epiregulin)
- RNF145 (ring finger protein 145)
- VEGFA (vascular endothelial growth factor A)
- PABPC1 (poly(A) binding protein cytoplasmic 1)
- SPTBN1 (spectrin beta, non-erythrocytic 1)
- RBPJ (recombination signal binding protein for immunoglobulin kappa J region)
- PPP2R2A (protein phosphatase 2 regulatory subunit Balpha)
- ANXA2 (annexin A2)
- ONECUT3 (one cut homeobox 3)
- FLNB (filamin B)
- ITGA6 (integrin subunit alpha 6)
- NDRG1 (N-myc downstream regulated 1)
- RBM39 (RNA binding motif protein 39)
- MBNL1 (muscleblind like splicing regulator 1)
- ZFAND3 (zinc finger AN1-type containing 3)
- GFPT1 (glutamine--fructose-6-phosphate transaminase 1)
- DDIT4 (DNA damage inducible transcript 4)
- TAF1D (TATA-box binding protein associated factor, RNA polymerase I subunit D)
- FAM13A (family with sequence similarity 13 member A)
- CTNNB1 (catenin beta 1)
- KMT2E (lysine methyltransferase 2E (inactive))
- ANKRD17 (ankyrin repeat domain 17)
- PDLIM5 (PDZ and LIM domain 5)
- CEMIP (cell migration inducing hyaluronidase 1)
- EPS8 (EGFR pathway substrate 8, signaling adaptor)
- HMGA1 (high mobility group AT-hook 1)
- MED13L (mediator complex subunit 13L)
- MYO1E (myosin IE)
- PCBP2 (poly(rC) binding protein 2)
- RPL13A (ribosomal protein L13a)
- PUM1 (pumilio RNA binding family member 1)
- ZNF292 (zinc finger protein 292)
- GOLGA4 (golgin A4)
- LAMA4 (laminin subunit alpha 4)
- RAB1A (RAB1A, member RAS oncogene family)
- VCL (vinculin)
- SPAG9 (sperm associated antigen 9)
- RREB1 (ras responsive element binding protein 1)
- VMP1 (vacuole membrane protein 1)
- MDM2 (MDM2 proto-oncogene)
- MACF1 (microtubule actin crosslinking factor 1)
- CTNND1 (catenin delta 1)
- PUM2 (pumilio RNA binding family member 2)
- CSNK1A1 (casein kinase 1 alpha 1)
- WAC (WW domain containing adaptor with coiled-coil)
- PTPRR (protein tyrosine phosphatase receptor type R)
- NUP58 (nucleoporin 58)
- UBE2D3 (ubiquitin conjugating enzyme E2 D3)
- PNISR (PNN interacting serine and arginine rich protein)
- ESRP1 (epithelial splicing regulatory protein 1)
- GDF15 (growth differentiation factor 15)
- SETD5 (SET domain containing 5)
- NCOR1 (nuclear receptor corepressor 1)
- TNFRSF21 (TNF receptor superfamily member 21)
- LUC7L3 (LUC7 like 3 pre-mRNA splicing factor)
- TRIM2 (tripartite motif containing 2)
- RPL5 (ribosomal protein L5)
- BIRC6 (baculoviral IAP repeat containing 6)
- ANKRD11 (ankyrin repeat domain 11)
- SLMAP (sarcolemma associated protein)
- BAIAP2L1 (BAR/IMD domain containing adaptor protein 2 like 1)
- P4HA1 (prolyl 4-hydroxylase subunit alpha 1)
- RAP1B (RAP1B, member of RAS oncogene family)
- RAB6A (RAB6A, member RAS oncogene family)
- SEC31A (SEC31 homolog A, COPII component)
- DSCAM (DS cell adhesion molecule)
- MED13 (mediator complex subunit 13)
- SLC7A11 (solute carrier family 7 member 11)
- USP53 (ubiquitin specific peptidase 53)
- ARIH1 (ariadne RBR E3 ubiquitin protein ligase 1)
- SOS1 (SOS Ras/Rac guanine nucleotide exchange factor 1)
- UBA6 (ubiquitin like modifier activating enzyme 6)
- DNM2 (dynamin 2)
- HERPUD1 (homocysteine inducible ER protein with ubiquitin like domain 1)
- CTBP2 (C-terminal binding protein 2)
- GPCPD1 (glycerophosphocholine phosphodiesterase 1)
- PSME4 (proteasome activator subunit 4)
- COG5 (component of oligomeric golgi complex 5)
- TNFRSF10B (TNF receptor superfamily member 10b)
- FHL2 (four and a half LIM domains 2)
- RPS12 (ribosomal protein S12)
- EIF1 (eukaryotic translation initiation factor 1)
- RPS3 (ribosomal protein S3)
- PRRC2C (proline rich coiled-coil 2C)
- ESYT2 (extended synaptotagmin 2)
- NFAT5 (nuclear factor of activated T cells 5)
- MXD1 (MAX dimerization protein 1)
- RAB7A (RAB7A, member RAS oncogene family)
- TM9SF2 (transmembrane 9 superfamily member 2)
- NCKAP1 (NCK associated protein 1)
- KLF5 (KLF transcription factor 5)
- ERRFI1 (ERBB receptor feedback inhibitor 1)
- FBXW7 (F-box and WD repeat domain containing 7)
- TFG (trafficking from ER to golgi regulator)
- MBNL2 (muscleblind like splicing regulator 2)
- PICALM (phosphatidylinositol binding clathrin assembly protein)
- PTEN (phosphatase and tensin homolog)

Decreased expression (100):
HSP90B1, TMSB10, PTMA, ATP1B1, HSPA5, RPL35A, TPT1, AHNAK, KRT18, HSP90AA1, RPS19, HSP90AB1, RPS24, CANX, H1-0, RPL34, ACTG1, KRT8, PDIA3, RPS14, POTEF, BCAT1, RPL23, DSPP, MUC17,
YBX1, HSPD1, AGR2, S100A6, RPL12, TPM4, MT2A, GAPDH, NPM1, TUBA1B, TFF1, GOLGB1, ZBTB20, RPLP0, VIM, YWHAB, PRKDC, CENPF, PGK1, FOSL1, LOC112694756, PDIA4, RPL4, IER3, PDE4D,
RPS6, TUBB4B, RPL14, FHIT, ASPH, ARHGAP5, MAML2, PPDPF, LGALS3, PKM, AKAP12, MYL12A, CALB1, HMGB1, DSG2, NRN1, BTN3A3, PLOD2, NAB1, KLK10, ENO1, PHLDB2, TFF3, RPS25, SLC5A3,
FN1, RRBP1, RPL35, TUBB, RPL19, RPS23, UBB, PHLDA1, DDX17, UQCRB, MT1X, NPSR1, RPS17, RPL3, PERP, RPS4X, RPL21, APLP2, HLA-A, CALM1, EIF4G3, RAD51B, EEF1B2, ASAP1, CCT5
